Organism: Mus musculus
Source: Enrichr library Aging Perturbations from GEO
Set type: genes differentially expressed between older and younger samples
Resource: http://www.ncbi.nlm.nih.gov/geo/

Up-regulated or higher (158):
Syna, Nudt1, Gsto2, Sec22c, Mog, Ltc4s, Ppp2r3a, Csf2, Pparg, Adh4, Gm4787, Cyp2a5, Chat, Igkv1-135, Slc6a14, Gpnmb, Tnfrsf23, LOC100505155, Scnn1a, Ark2c, Adh6-ps1, Cyp2d11, Plscr2, Fbxl21, Cnpy1,
Pyroxd2, Or1ak2, Tmem42, Or1o2, Ces1g, C9, Klrb1, Pcdh19, Ina, Gm20852, H19, Bmal1, Gm12271, Sh2d1b1, Mx2, Igkv10-96, Serpinb5, Rab3c, Prlhr, Igkv4-91, Tnfrsf12a, Spo11, Rab30, Sdhaf3, Pramel4,
Pgrmc2, Aldoc, Cyp2c38, Mir29c, Mir196a-1, 1700031F05Rik, Vmn2r87, Vaultrc5, Cyp4a31, Cyp2t4, Zfp791, Lce3a, Tmem267, Gm20865, Lamb3, Rfesd, Dipk2a, Igkv1-117, Plscr4, Egln3, Rnu5g, Sesn2, Gm10400, Sp100, Brme1,
Gm16441, Igkv5-43, Zfp182, Arhgef12, Def8, Pikfyve, BC048671, AY512949, Fbp1, Lix1, Acot1, Cyp2d10, Card6, Tex13a, 4921536K21Rik, Tubb2a, Or4c3d, Or5p67, Fmo1, Rny1, Vmn1r82, Parp3, Tdrd12, Or10d1, Apoa5,
Prrg4, Ankrd37, Igk-V1, C130073F10Rik, BC021614, Fgf15, Krtap9-22, Hoga1, Acot2, Pdk4, Aqp8, Efhb, Paqr9, Cyp4a10, Nfil3, Ca1, Upb1, Rnf125, Tmem81, Fmr1nb, Trim50, Serpina1c, Gm7609, Gm20815, Krt16,
Or5h23, Aim2, Pmm1, Slc1a3, Ceacam10, Asic5, Or5w1, Sstr5, Cldn13, Csprs, Crxos, Bglap3, Cntnap1, Cbr3, Lce1i, Xylt1, Nbea, Slc16a13, Cyp4a32, Gm2042, C87977, Htatip2, Klk1b24, BC005561, Pfkl,
A330023F24Rik, Mela, Tubb2b, Klrh1, Hmgcs2, Hp, Zfp600, Gng11

Down-regulated or lower (442):
2010204K13Rik, 2410024N13Rik, 6030498E09Rik, A430093F15Rik, A4gnt, Abca1, Abca9, Accsl, Acot11, Acta2, Actg2, Adamdec1, Adgrf5, Adgrl4, Agt, AI504432, Aldh4a1, Aldh7a1, Aldoart1, Alpk1, Amd2, Ang4, Antxr1, Anxa1, Anxa10,
Anxa5, Aph1b, Aplnr, Apoe, Apol7c, Arhgap24, Arhgap4, Arhgdib, Armcx3, Art2b, Asb2, Asf1b, Aspn, Tat, B3galt5, BC005685, BC147527, Bco1, Bex1, Bgn, Bhlha15, Bmp4, Bmp5, C1qa, C1qb,
C1qc, Ca5b, Calb2, Calcrl, Cald1, Cpb1, Cavin2, Ccdc198, Ccl11, Ccl21f, Ccl5, Ccnb1, Cd3g, Cd4, Cd48, Cd53, Cd59a, Cd6, Cd79a, Cd79b, Cd93, Cdc42ep3, Cdh11, Cel, Cela2a,
Cela3a, Cenpq, Ces2a, Chrm2, Chst15, Chst3, Cilp, Clps, Clu, Cnn1, Col14a1, Col1a1, Col1a2, Col3a1, Col6a1, Col6a3, Col6a4, Cox6b2, Cp, Cpa2, Cped1, Creld2, Crip2, Csrp1, Ctrb1,
Ctrl, Ctsl, Cuzd1, Cxcl13, Cxcr4, Cybb, Cyp2b9, Cyp2c55, Cyp2d40, Cyp7b1, Dbp, Dcn, Dcpp3, Defa17, Defa2, Cr2, Defa20, Defa22, Defa26, Defa28, Defa3, Defa32, Defa35, Defa6, Des, Dgkb,
Dnajb3, Dnase1l3, Dpt, Dscam, Dtl, Duox2, Duoxa2, Ebi3, Ecm1, Ednrb, Efemp1, Efemp2, Lbp, Eif1ad15, Emcn, Eng, Enpp2, Enpp7, Entpd1, Epb41l4a, Esm1, Fabp6, Fcmr, Fkbp5, Flna,
Flvcr2, Fn1, Fpr-rs3, Fut2, Gas1, Gatm, Gbp2, Gbp2b, Gbp4, Gcg, Get1, Ggh, Gimap4, Gimap6, Gja1, Gkn1, Gkn2, Gli3, Glp2r, Gm11545, Gm12250, Gm5409, Gm5424, Gm9798, Gml,
Gnb4, Gp2, Gpc6, Gpr18, Gpx2, Gpx8, Grap2, Grem1, Gsdmc2, Gsdmc3, Gsta3, Gtf3c2, Gucy1a1, Gzmb, H2-Ob, Hdhd3, Hoxc8, Hsp90aa1, Hspa1b, Hsph1, Ifi203, Ifi211, Ifitm1, Ifitm3, Igfbp7,
Igha, Ighm, Ighv1-26, Ighv1-72, Igkc, Igkj1, Igkv19-93, Igkv4-55, Igkv4-59, Igkv4-68, Igkv4-70, Igkv4-80, Igkv6-15, Igkv6-20, Igkv8-30, Iglc3, Iigp1, Il1rl2, Il21r, Il2rg, Ints6l, Irf5, Itgb7, Itlnb, Jam2,
Kcnj13, Kdr, Klhl6, Klk1, Klk1b21, Krt77, Lama4, Lamb1, Lamc1, Lce1c, Lefty2, Lgmn, Lifr, Lims2, Lipo1, LOC435333, Lpcat2, Ltbp1, Ly6a, Ly6c1, Ly6d, Ly6m, Ly86, Lypd3, Mab21l2,
Madcam1, Maged1, Mal, Mat1a, Mboat1, Mcemp1, Mcoln3, Mcpt1, Mcpt2, Meis1, Mela, Mgat4c, Mir106b, Mir145a, Mmp10, Mmp13, Mmp7, Mmrn1, Mpo, Mptx1, Ms4a1, Ms4a4a, Ms4a4d, Msn, Msr1,
Mucl3, Mustn1, Myh11, Myl9, Mylip, Nckap1l, Niban1, Arc, Nos2, Npl, Npnt, Nrn1, Nrp1, Nucb2, Nupr1, Ogn, Or10ad1c, Or10d4, Or14j6, Or2y7, Or5b123, Or6b1, Or8g18, Or8g4, P2ry10b,
P3h1, Pbk, Pcdh18, Pcp4, Pcp4l1, Pdgfc, Pdgfra, Pdia2, Pdzrn3, Per2, Per3, Pfkfb3, Pilra, Pla2g1b, Pla2g2a, Pla2g4a, Pla2g7, Plb1, Pld4, Pln, Pls3, Plvap, Pnlip, Pnliprp1, Pnliprp2,
Podxl, Postn, Pou2af1, Ppat, Prss1, Prss2, Try4, Prss3b, Psca, Ptgs2, Ptk6, Ptn, Ptprc, Rab8b, Rbms3, Rbpms, Rcsd1, Reep5, Reg3b, Reg3d, Reg3g, Renbp, Rflnb, Rgs5, Ripk3,
Rn4.5s, Rnase1, Rnf208, Rps4l, Rrm1, Rsl1, Saa1, Scg3, Scn7a, Serping1, Serpinh1, Serpini2, Sgce, Siral2, Slc10a2, Slc13a1, Slc13a2, Slc28a2, Slc35e3, Sat2, Slc38a5, Slc40a1, Slc43a3, Slc44a2, Slc5a6,
Slc5a8, Slfn2, Snord14d, Sparc, Sparcl1, Spink2, Srgn, Stap1, Sting1, Stip1, Sult6b2, Suox, Svs3a, Sycn, Sympk, Synm, Synpo2, Tagln, Tas2r137, Tceal8, Tcf21, Tdpoz3, Tek, Tff1, Tff2,
Tgtp1, Thbs1, Themis2, Tifa, Tlcd2, Tlr13, Tm4sf1, Tmed11, Tmed6, Tmem176b, Tmem47, Tmigd1, Tmtc1, Tnc, Lcp1, Tppp3, Trav3-3, Trf, Trgv2, Try10, Try5, Tspan2, Ucn2, Upp1, Usp2,
V165-D-J-C mu, Vegfd, Vmn1r58, Vmn2r54, Vmn2r60, Wfdc6a, Wwc2, Xcr1, Xpnpep2, Zbtb16, Zc3h12c, Zfp37, Zfp709, Zfp819, Zfp991, Znhit6

Gene list: Mouse small intestine 4 months vs 21 months GSE39974 aging:207
Study: GSE39974
